# tretinoin-966

Organism: Homo sapiens
Source: Harmonizome dataset CMAP Signatures of Differentially Expressed Genes for Small Molecules
Set type: small molecule perturbation
Association: gene-small molecule associations by differential expression of gene following small molecule perturbation
Measurement: gene expression by microarray

Increased expression (100):
- DHRS3 (dehydrogenase/reductase 3)
- SLC23A2 (solute carrier family 23 member 2)
- FBLN1 (fibulin 1)
- SLC22A5 (solute carrier family 22 member 5)
- NAV2 (neuron navigator 2)
- BDKRB2 (bradykinin receptor B2)
- TSKU (tsukushi, small leucine rich proteoglycan)
- PHLDA1 (pleckstrin homology like domain family A member 1)
- ZNF710 (zinc finger protein 710)
- DAPK2 (death associated protein kinase 2)
- TNFAIP2 (TNF alpha induced protein 2)
- PEX26 (peroxisomal biogenesis factor 26)
- MAP1B (microtubule associated protein 1B)
- SOX9 (SRY-box transcription factor 9)
- CORO2A (coronin 2A)
- HHEX (hematopoietically expressed homeobox)
- NUDT13 (nudix hydrolase 13)
- TGFBR1 (transforming growth factor beta receptor 1)
- CRISPLD2 (cysteine rich secretory protein LCCL domain containing 2)
- ST3GAL4 (ST3 beta-galactoside alpha-2,3-sialyltransferase 4)
- SAT1 (spermidine/spermine N1-acetyltransferase 1)
- ALDH1A3 (aldehyde dehydrogenase 1 family member A3)
- CCNO (cyclin O)
- CDH5 (cadherin 5)
- CYLD (CYLD lysine 63 deubiquitinase)
- CLMN (calmin)
- LRP5 (LDL receptor related protein 5)
- KRT15 (keratin 15)
- HOXA1 (homeobox A1)
- KIF13B (kinesin family member 13B)
- MAPK8 (mitogen-activated protein kinase 8)
- ITPR1 (inositol 1,4,5-trisphosphate receptor type 1)
- FZD5 (frizzled class receptor 5)
- CSTA (cystatin A)
- LRP12 (LDL receptor related protein 12)
- PIP5K1A (phosphatidylinositol-4-phosphate 5-kinase type 1 alpha)
- PSG9 (pregnancy specific beta-1-glycoprotein 9)
- HNRNPA0 (heterogeneous nuclear ribonucleoprotein A0)
- PPP3R1 (protein phosphatase 3 regulatory subunit B, alpha)
- FIRRM (FIGNL1 interacting regulator of recombination and mitosis)
- SLC22A4 (solute carrier family 22 member 4)
- DUSP4 (dual specificity phosphatase 4)
- DVL2 (dishevelled segment polarity protein 2)
- PRR5 (proline rich 5)
- ID1 (inhibitor of DNA binding 1)
- EPB41L1 (erythrocyte membrane protein band 4.1 like 1)
- DOP1B (DOP1 leucine zipper like protein B)
- AJAP1 (adherens junctions associated protein 1)
- TGFBI (transforming growth factor beta induced)
- TMEM209 (transmembrane protein 209)
- CYP26B1 (cytochrome P450 family 26 subfamily B member 1)
- ALDH3B1 (aldehyde dehydrogenase 3 family member B1)
- BTG2 (BTG anti-proliferation factor 2)
- SIX1 (SIX homeobox 1)
- TAGLN (transgelin)
- FAM174B (family with sequence similarity 174 member B)
- AOX1 (aldehyde oxidase 1)
- CD22 (CD22 molecule)
- SELL (selectin L)
- EPAS1 (endothelial PAS domain protein 1)
- GDPD5 (glycerophosphodiester phosphodiesterase domain containing 5)
- SCNN1A (sodium channel epithelial 1 subunit alpha)
- HOXC13 (homeobox C13)
- RAP1GAP (RAP1 GTPase activating protein)
- KAT6B (lysine acetyltransferase 6B)
- ELF3 (E74 like ETS transcription factor 3)
- RGS16 (regulator of G protein signaling 16)
- TENM4 (teneurin transmembrane protein 4)
- HOXA4 (homeobox A4)
- FAM30A (family with sequence similarity 30 member A)
- SKAP2 (src kinase associated phosphoprotein 2)
- DEGS1 (delta 4-desaturase, sphingolipid 1)
- GPRC5A (G protein-coupled receptor class C group 5 member A)
- CYP26A1 (cytochrome P450 family 26 subfamily A member 1)
- PPIL2 (peptidylprolyl isomerase like 2)
- TMPRSS2 (transmembrane serine protease 2)
- KLK6 (kallikrein related peptidase 6)
- BCL3 (BCL3 transcription coactivator)
- TRIM2 (tripartite motif containing 2)
- PSME4 (proteasome activator subunit 4)
- SIK1 (salt inducible kinase 1)
- TMPRSS4 (transmembrane serine protease 4)
- HOXA5 (homeobox A5)
- NR4A2 (nuclear receptor subfamily 4 group A member 2)
- NPM3 (nucleophosmin/nucleoplasmin 3)
- PTGS1 (prostaglandin-endoperoxide synthase 1)
- UBOX5 (U-box domain containing 5)
- PLA2G10 (phospholipase A2 group X)
- KLHL24 (kelch like family member 24)
- PRKCD (protein kinase C delta)
- CUL3 (cullin 3)
- GK3 (glycerol kinase 3)
- OTUB2 (OTU deubiquitinase, ubiquitin aldehyde binding 2)
- TSC22D3 (TSC22 domain family member 3)
- IGFBP3 (insulin like growth factor binding protein 3)
- TGM2 (transglutaminase 2)
- SMAD3 (SMAD family member 3)
- CASP9 (caspase 9)
- LMNA (lamin A/C)
- HOXB2 (homeobox B2)

Decreased expression (98):
ZSCAN9, EOGT, SLC6A14, EFHC1, EGR3, RIC8B, ZNHIT2, NPY1R, ZNF408, ALKBH4, PPP1R13L, GRAMD2B, RGS17, BRINP3, TMEM39B, TRAPPC2, UAP1L1, USP5, PIK3R1, YEATS2, LRIG1, TNFRSF12A, SNHG20, ZFTA, DENND5A,
ST6GALNAC2, NFE2L3, RAPGEFL1, ID3, INF2, SULF1, C3orf52, MT1H, SERTAD3, FMO4, ZNF611, SMPDL3A, ASPSCR1, MISP, CLUHP3, AP4M1, MUS81, ZNF248, PLCXD1, TRAF6, ANKRD36B, AXIN1, ZNF160, CTAGE9, MUL1,
DUSP8, LOC100287590, MYBL1, SMAD7, GHR, ASPHD1, FA2H, CYP27B1, STBD1, GNL1, NPY5R, C11orf68, IGSF3, RHBDF1, C1orf115, BEX4, TIMM17B, ARL4A, TINF2, RHOB, PODXL, JAG2, AMOTL2, NEIL3, ZNF574,
CALHM2, DNAJC24, FADS3, FICD, BCAR3, AGO3, ZNF23, ZNF639, PRKRIP1, SUZ12P1, MTMR11, EPHA2, TRAF5, THAP1, TRPM4, IRF3, KLHL27, ABCC5, HJURP, CDKN1A, ARID5B, SGTA, RAD9A
